Gene set: CDC25A
Species: Homo sapiens
Database: Harmonizome dataset CM4AI KOLF21J CRISPRi Gene Perturbation Atlas
Description: cell division cycle 25A. CDC25A is a member of the CDC25 family of phosphatases. CDC25A is required for progression from G1 to the S phase of the cell cycle. It activates the cyclin-dependent kinase CDC2 by removing two phosphate groups. CDC25A is specifically degraded in response to DNA damage, which prevents cells with chromosomal abnormalities from progressing through cell division. CDC25A is an oncogene, although its exact role in oncogenesis has not been demonstrated. Two transcript variants encoding different isoforms have been found for this gene. [provided by RefSeq, Jul 2008] (NCBI Entrez Gene Database, 993)
Set type: gene perturbation
Association: gene-gene perturbation associations by differential expression of gene A following perturbation of gene B
Measurement: gene expression by RNA-seq

Increased expression (254):
SRMS MITF NOD2 FCGBP CCDC149 PAX9 DPYD MSC XCL1 ASB17 NEU4 GABRA6 FAM86B2 ZNF467 UGT1A7 NXPH4 SPOCK2 C7orf25 FGF23 SLC5A9 CILP2 C1orf53 RXFP1 CTRC ADGRE2
NPPC IGFL4 PLIN1 C19orf38 FBLN5 TRIM72 MAGED4 PLK5 NPIPA5 HYPK B3GNT6 MMP21 BHMT2 ATOH8 EIF1AX CPLX3 KISS1R OVCH1 NEB MEIKIN OR7A17 ARHGEF15 UBE2U ZNF791 RAPSN
HAS1 B3GALT4 KIF20B EDDM3A ARRDC5 KIAA2012 ZNF324B KCNE1 PRR22 SOX7 LOC114841035 ROPN1B ZNF221 IQUB LMNTD2 TMPRSS5 MASP1 NHLH1 MYEOV RASD1 BST1 PAF1 F3 ALDOB PSPN
CCDC9B OR56B2 SPMIP8 NPIPA6 LOC124902694 CTXND1 CFAP90 H4C13 DEFB131B ETFBKMT EEF1AKMT3 STUM CARD19 ABCA9 OSTN DYNAP CDC6 PCDHA5 HINT3 ISM2 CPNE5 SPDYE6 TAS2R30 FPR1 SBK2
GPR75 TMPRSS11E ABCC9 PCDHB10 PCDHB16 IRF5 MOV10L1 ASIC4 NPIPB8 SAMD10 PGA3 MTMR11 SPDYE16 MNAT1 SLAMF6 MIA CIDEB ARHGAP1 ABCC8 LVRN CCDC152 NPFFR1 CD53 TMED6 ARG1
ITSN2 CBX4 MAMLD1 ENTPD1 P2RY11 ZCCHC18 EMILIN1 RNF128 FBP2 UGT2B17 CAMK2B SRRM5 SOWAHD IGFBP3 ERICH5 SMAD9 UPK1B GPR18 GCOM1 HSPA1L DCLK3 FHDC1 LRRIQ3 FBXO47 SLC31A2
RGS8 ANAPC2 ORM2 MAP1LC3B2 NMBR INSL3 MMAA RIN1 CITED1 GBX1 C10orf105 CEND1 PSG8 CTRB1 LHX2 ZSCAN4 ZNF843 PTH2R RELT AP5Z1 SPATA9 TH RBM20 DMRT1 VWF
DAPL1 TYMP MZB1 NACA2 AREG SETD2 RNASEL ABCD2 MAPK8IP2 PIK3R6 EPN3 TRPM2 BIN2 LAMP3 FGF8 ADRA1A PADI1 NATD1 DCST1 CLASP2 SPINT4 GLB1L SGMS2 RAB7B ACADS
ZC2HC1B DNAH1 ANGPTL7 APOL1 FGF6 IFI16 TULP1 AK8 RTP1 CLPS ZNF703 TP53INP2 KMO LIG3 NDUFB1 LIMS2 ALDH1L1 RERGL CYP2C19 AZIN2 DEFB134 CERCAM ACTR3C PANO1 CARD6
EEFSEC SNX4 MKRN1 VCAN MMRN2 BTF3 EXOSC9 COL26A1 TANGO2 PIR DUT CTR9 XKR5 TAF5L ARHGAP25 SMARCE1 PSMB2 PDPK1 YPEL5 TMEM263 TM6SF1 RRAS2 SP1 AFAP1L2 CLBA1
ZNF33A CDK4 MRNIP PPIB

Decreased expression (91):
- INKA1 (inka box actin regulator 1)
- MYRF (myelin regulatory factor)
- USP27X (ubiquitin specific peptidase 27 X-linked)
- RCSD1 (RCSD domain containing 1)
- NINJ2 (ninjurin 2)
- OGN (osteoglycin)
- FGFR3 (fibroblast growth factor receptor 3)
- CNFN (cornifelin)
- WDR54 (WD repeat domain 54)
- KCNIP2 (potassium voltage-gated channel interacting protein 2)
- HACL2 (2-hydroxyacyl-CoA lyase 2)
- RAPGEFL1 (Rap guanine nucleotide exchange factor like 1)
- STOML1 (stomatin like 1)
- FNDC3A (fibronectin type III domain containing 3A)
- BOLA1 (bolA family member 1)
- HRK (harakiri, BCL2 interacting protein)
- CHTF8 (chromosome transmission fidelity factor 8)
- C1orf116 (chromosome 1 open reading frame 116)
- SLC26A8 (solute carrier family 26 member 8)
- EOLA1 (endothelium and lymphocyte associated ASCH domain 1)
- FCSK (fucose kinase)
- RUSF1 (RUS family member 1)
- HTATSF1 (HIV-1 Tat specific factor 1)
- COMMD9 (COMM domain containing 9)
- RAB3D (RAB3D, member RAS oncogene family)
- SLC9A5 (solute carrier family 9 member A5)
- EID3 (EP300 interacting inhibitor of differentiation 3)
- CYP11A1 (cytochrome P450 family 11 subfamily A member 1)
- TNFRSF1B (TNF receptor superfamily member 1B)
- SNX21 (sorting nexin family member 21)
- PRB3 (proline rich protein BstNI subfamily 3)
- E2F2 (E2F transcription factor 2)
- PDE6G (phosphodiesterase 6G)
- SLC5A4 (solute carrier family 5 member 4)
- LRRC8E (leucine rich repeat containing 8 VRAC subunit E)
- LOXL4 (lysyl oxidase like 4)
- C5orf47 (chromosome 5 open reading frame 47)
- DNAH10 (dynein axonemal heavy chain 10)
- CCDC27 (coiled-coil domain containing 27)
- CKMT1A (creatine kinase, mitochondrial 1A)
- RNASEH2A (ribonuclease H2 subunit A)
- NEIL1 (nei like DNA glycosylase 1)
- RIMS4 (regulating synaptic membrane exocytosis 4)
- MIEF2 (mitochondrial elongation factor 2)
- MAP6 (microtubule associated protein 6)
- MUC4 (mucin 4, cell surface associated)
- HTR1A (5-hydroxytryptamine receptor 1A)
- CITED4 (Cbp/p300 interacting transactivator with ED-rich tail 4)
- P2RX7 (purinergic receptor P2X 7)
- DLEC1 (DLEC1 cilia and flagella associated protein)
- GALNT16 (polypeptide N-acetylgalactosaminyltransferase 16)
- DNAH6 (dynein axonemal heavy chain 6)
- SULT1C4 (sulfotransferase family 1C member 4)
- POU3F4 (POU class 3 homeobox 4)
- PRSS35 (serine protease 35)
- SETMAR (SET and mariner transposase domain methyltransferase)
- CPM (carboxypeptidase M)
- DLL1 (delta like canonical Notch ligand 1)
- PCSK2 (proprotein convertase subtilisin/kexin type 2)
- ERN1 (endoplasmic reticulum to nucleus signaling 1)
- DCUN1D3 (defective in cullin neddylation 1 domain containing 3)
- FN3K (fructosamine 3 kinase)
- HHLA1 (HHLA1 neighbor of OC90)
- NPIPB6 (nuclear pore complex interacting protein family member B6)
- ADGRL1 (adhesion G protein-coupled receptor L1)
- SLC25A43 (solute carrier family 25 member 43)
- ABTB2 (ankyrin repeat and BTB domain containing 2)
- CCDC125 (coiled-coil domain containing 125)
- KIF1A (kinesin family member 1A)
- EPB41L3 (erythrocyte membrane protein band 4.1 like 3)
- ADAMTS9 (ADAM metallopeptidase with thrombospondin type 1 motif 9)
- PFKFB2 (6-phosphofructo-2-kinase/fructose-2,6-biphosphatase 2)
- THAP8 (THAP domain containing 8)
- OGFR (opioid growth factor receptor)
- SPTBN4 (spectrin beta, non-erythrocytic 4)
- TFF3 (trefoil factor 3)
- GLRA1 (glycine receptor alpha 1)
- DOCK10 (dedicator of cytokinesis 10)
- ZNF688 (zinc finger protein 688)
- ADGRG5 (adhesion G protein-coupled receptor G5)
- RHOBTB2 (Rho related BTB domain containing 2)
- TCTA (T cell leukemia translocation altered)
- ZNF43 (zinc finger protein 43)
- FBLN1 (fibulin 1)
- ADCY10 (adenylate cyclase 10)
- RREB1 (ras responsive element binding protein 1)
- TET1 (tet methylcytosine dioxygenase 1)
- MED17 (mediator complex subunit 17)
- DCTN3 (dynactin subunit 3)
- PCOLCE (procollagen C-endopeptidase enhancer)
- OLFML3 (olfactomedin like 3)
